# CPC008 VCAP 6H-kuc104491 kuc104491n-10.0

Organism: Homo sapiens
Source: Enrichr library LINCS L1000 Chem Pert
Set type: genes differentially expressed after treatment with a drug or compound
Resource: https://clue.io/

Up-regulated or higher (10):
- ASF1A (anti-silencing function 1A histone chaperone)
- AURKA (aurora kinase A)
- BNIP3L (BCL2 interacting protein 3 like)
- BZW2 (basic leucine zipper and W2 domains 2)
- CDC14B (cell division cycle 14B)
- ENPP1 (ectonucleotide pyrophosphatase/phosphodiesterase 1)
- ITFG1 (integrin alpha FG-GAP repeat containing 1)
- TMEM230 (transmembrane protein 230)
- UFM1 (ubiquitin fold modifier 1)
- ZXDB (zinc finger X-linked duplicated B)

Down-regulated or lower (12):
ACSF2, AFF1, CACNA1I, DTX2, HUS1, IFNA14, NOX1, NR4A3, NRG1, TAFAZZIN, TAX1BP1, YRDC
